Organism: Homo sapiens
Source: Harmonizome dataset Tahoe Therapeutics Tahoe 100M Perturbation Atlas
Set type: drug perturbation
Association: gene-drug perturbation associations by differential expression of gene following drug perturbation
Measurement: gene expression by RNA-seq

Increased expression (100):
HSP90B1, JMJD1C, PGAP1, RAPGEF2, ARHGAP24, NFAT5, MACF1, DSCAM, MAP4K4, CDH10, IMMP2L, RB1CC1, UACA, PTMA, IGF2BP3, IGF2BP2, SRRM2, MGAT5, AGAP1, SETD5, PHIP, PRKD1, TCF12, SRPK2, BMPR2,
SCAF11, IFIH1, BIRC6, CENPF, UBR5, PRKCI, SPATS2L, ITGAV, PDIA6, ARID1A, NIPBL, EEF2, GSE1, NCKAP1, SMARCA5, PARD3B, PSD3, XPO1, ZMYND8, ANKRD12, PRKDC, DHX36, FNDC3A, AKT3, BNIP3,
CALR, PCLO, KIF5B, APLP2, NRIP1, GSPT1, ADGRV1, MAP3K2, RICTOR, RREB1, VEGFA, ERBB4, DSPP, NCOR2, KMT2C, ZBTB20, KPNB1, LDHA, AKAP9, B2M, CADM2, FGFR2, GREB1L, NHSL1, PLOD2,
SREBF2, ATXN2, SCAF8, SVIL, TLK1, MED13L, PUM2, GLI3, TRPC4AP, ROCK2, RHOA, PAN3, CCDC88A, TMEM131, B4GALT5, TPM4, TBL1X, PTPN12, FAF1, VRK2, APBB2, UBXN4, TRERF1, ANKRD11, TOP2A

Decreased expression (100):
HSPA5, VIM, EMP1, HSP90AB1, MEIS2, THBS1, AHNAK, HNRNPA2B1, TRIO, HCN1, ACTG1, COL3A1, ADGRL2, SYT1, HSPD1, PFN1, ARL6IP1, RERE, DST, NAP1L1, RALGAPA1, ADGRG6, RBMS3, NRG1, PDE4D,
STRN3, FOXP2, SEMA3A, DMD, FAM171B, NPM1, ANXA1, BACH2, NOP58, CXADR, KCNQ5, YBX1, RAD21, RHEB, TMSB4X, HSP90AA1, SCFD1, PLEKHG1, KIAA1328, NPAS3, TTC3, HMGA2, BRAF, RPS27A, RPL23,
GNB1, ANKRD33B, CTNNA2, AGTPBP1, SLC5A3, TOX, ARF1, TRPS1, CCDC138, ADGRL3, NFKBIA, CDK12, NASP, IARS1, RFPL4B, LAMA2, MRPS30, TBC1D12, CDK13, CAVIN1, GRB2, GNAS, BAZ1A, ZNF385D, VGLL3,
TFPI2, LRPPRC, POTEF, KLF7, HMGA1, NPR2, ST13, DDX56, TAF1D, RPL32, ACBD6, S100A10, ALDH1A1, PDSS2, ZFHX4, TXNRD1, LYST, UTRN, MARCKS, NUSAP1, RLF, TMSB10, CCT8, ATP1B3, LRMDA

Gene set: Tofacitinib (citrate)_NCI-H661
Tofacitinib (citrate) perturbation in NCI-H661 cell line (Tahoe Therapeutics)
